Set: CPC006 PC3 6H-BRD-K64642496-40.0
Species: Homo sapiens
Database: Enrichr library LINCS L1000 Chem Pert
Set type: genes differentially expressed after treatment with a drug or compound
Resource: https://clue.io/

Up-regulated or higher (66):
MNAT1, PAX4, GRIK1, MSX1, CEP97, ESR1, DNAI2, NPY4R, ENDOU, PLCE1, C5, CDHR1, CCND2, ADD3, CYP2W1, KAZN, CBLL1, JUN, PHKB, ABCA4, CAPG, ASPHD1, ADCY2, FLJ42627, FBXO9,
ZNHIT6, S100A13, IDUA, TANC2, UBE2C, ASRGL1, GMFB, ENTREP3, BAHCC1, ABCA1, ADH5, CALY, CCL25, COL8A2, DYNC2LI1, CDH3, C2CD5, ADRA1A, MACIR, ANP32A, PTK2B, ZNHIT2, DHX9, ZNF783, CD40,
CASKIN2, CEP76, UBQLN2, CPD, EDEM1, EPOR, ZNF79, RPA2, SNCA, ABR, HSD17B11, IL16, ERLIN1, DYNLT3, FBXL12, RFX1

Down-regulated or lower (19):
RECK, CSNK1A1, ATF1, CHD8, COL18A1, CEP135, AKR1C1, FHL2, FRMD8, MTERF3, AGGF1, RENBP, ANK2, HLA-DMA, NOP14-AS1, GHRHR, BAZ1B, TMEM267, DHRS2
